LJP008 HEPG2 24H-belinostat-10
Homo sapiens, Enrichr library LINCS L1000 Chem Pert

Set type: genes differentially expressed after treatment with a drug or compound
Resource: https://clue.io/

Up-regulated or higher (136):
- CFD (complement factor D)
- CYP1B1 (cytochrome P450 family 1 subfamily B member 1)
- MAGEB2 (MAGE family member B2)
- ATP6V0D1 (ATPase H+ transporting V0 subunit d1)
- PDCD6 (programmed cell death 6)
- LAMB3 (laminin subunit beta 3)
- DMXL2 (Dmx like 2)
- RNASET2 (ribonuclease T2)
- SFRP4 (secreted frizzled related protein 4)
- TENT5A (terminal nucleotidyltransferase 5A)
- IRS2 (insulin receptor substrate 2)
- H4C8 (H4 clustered histone 8)
- PLA2G15 (phospholipase A2 group XV)
- AMIGO2 (adhesion molecule with Ig like domain 2)
- CTBP2 (C-terminal binding protein 2)
- EGR1 (early growth response 1)
- CHMP1B (charged multivesicular body protein 1B)
- SERPINB5 (serpin family B member 5)
- CHI3L2 (chitinase 3 like 2)
- TSPYL5 (TSPY like 5)
- TPM2 (tropomyosin 2)
- IRF8 (interferon regulatory factor 8)
- H2BC12L (H2B clustered histone 12 like)
- H2BC12 (H2B clustered histone 12)
- OSR2 (odd-skipped related transciption factor 2)
- GPATCH8 (G-patch domain containing 8)
- SLC1A1 (solute carrier family 1 member 1)
- CASP9 (caspase 9)
- DNAJC12 (DnaJ heat shock protein family (Hsp40) member C12)
- QPCT (glutaminyl-peptide cyclotransferase)
- HLA-E (major histocompatibility complex, class I, E)
- NRIP1 (nuclear receptor interacting protein 1)
- CTSZ (cathepsin Z)
- DUSP6 (dual specificity phosphatase 6)
- GULP1 (GULP PTB domain containing engulfment adaptor 1)
- FZD2 (frizzled class receptor 2)
- TMCO1 (transmembrane and coiled-coil domains 1)
- IFIT1 (interferon induced protein with tetratricopeptide repeats 1)
- H1-2 (H1.2 linker histone, cluster member)
- BASP1 (brain abundant membrane attached signal protein 1)
- CYB5R1 (cytochrome b5 reductase 1)
- VWA5A (von Willebrand factor A domain containing 5A)
- APOD (apolipoprotein D)
- DKK3 (dickkopf Wnt signaling pathway inhibitor 3)
- SPA17 (sperm autoantigenic protein 17)
- MMP7 (matrix metallopeptidase 7)
- BHLHE41 (basic helix-loop-helix family member e41)
- PLA2G7 (phospholipase A2 group VII)
- RUBCN (rubicon autophagy regulator)
- IL13RA2 (interleukin 13 receptor subunit alpha 2)
- CYBB (cytochrome b-245 beta chain)
- SNN (stannin)
- CD81 (CD81 molecule)
- SLC39A6 (solute carrier family 39 member 6)
- SPINK2 (serine peptidase inhibitor Kazal type 2)
- GLUL (glutamate-ammonia ligase)
- RAB29 (RAB29, member RAS oncogene family)
- KRT17 (keratin 17)
- TSPAN13 (tetraspanin 13)
- PRPF4 (pre-mRNA splicing tri-snRNP complex factor PRPF4)
- FAM117A (family with sequence similarity 117 member A)
- CHIC2 (cysteine rich hydrophobic domain 2)
- EZR (ezrin)
- CHGB (chromogranin B)
- CAV1 (caveolin 1)
- DCN (decorin)
- MAFB (MAF bZIP transcription factor B)
- ASCL1 (achaete-scute family bHLH transcription factor 1)
- LGMN (legumain)
- MLF1 (myeloid leukemia factor 1)
- STXBP1 (syntaxin binding protein 1)
- LUM (lumican)
- PFKM (phosphofructokinase, muscle)
- CPM (carboxypeptidase M)
- SKIC2 (SKI2 subunit of superkiller complex)
- SQSTM1 (sequestosome 1)
- GNAI2 (G protein subunit alpha i2)
- ZBTB35 (zinc finger and BTB domain containing 35)
- PRKAR2B (protein kinase cAMP-dependent type II regulatory subunit beta)
- SCPEP1 (serine carboxypeptidase 1)
- ISG15 (ISG15 ubiquitin like modifier)
- MGP (matrix Gla protein)
- RPS6KA1 (ribosomal protein S6 kinase A1)
- TBX3 (T-box transcription factor 3)
- H2BC5 (H2B clustered histone 5)
- CDC50B (cell division cycle 50 P4-ATPase accessory subunit B)
- MLXIP (MLX interacting protein)
- MAGEA4 (MAGE family member A4)
- CAV2 (caveolin 2)
- PSPH (phosphoserine phosphatase)
- CDKN1C (cyclin dependent kinase inhibitor 1C)
- OLFM4 (olfactomedin 4)
- LTF (lactotransferrin)
- H2BC7 (H2B clustered histone 7)
- GM2A (ganglioside GM2 activator)
- THEMIS2 (thymocyte selection associated family member 2)
- BTG2 (BTG anti-proliferation factor 2)
- UCP2 (uncoupling protein 2)
- MEF2C (myocyte enhancer factor 2C)
- H2AC6 (H2A clustered histone 6)
- ADAMDEC1 (ADAM like decysin 1)
- IFI6 (interferon alpha inducible protein 6)
- ARHGEF18 (Rho/Rac guanine nucleotide exchange factor 18)
- FUCA1 (alpha-L-fucosidase 1)
- SERPINA3 (serpin family A member 3)
- CRISPLD2 (cysteine rich secretory protein LCCL domain containing 2)
- SLC2A5 (solute carrier family 2 member 5)
- RRAD (RRAD, Ras related glycolysis inhibitor and calcium channel regulator)
- BEX1 (brain expressed X-linked 1)
- PPARD (peroxisome proliferator activated receptor delta)
- ACBD3 (acyl-CoA binding domain containing 3)
- GRN (granulin precursor)
- TPD52 (tumor protein D52)
- STAT1 (signal transducer and activator of transcription 1)
- RIOK3 (RIO kinase 3)
- HK1 (hexokinase 1)
- ALDOC (aldolase, fructose-bisphosphate C)
- RRAGD (Ras related GTP binding D)
- EFHC1 (EF-hand domain containing 1)
- DSE (dermatan sulfate epimerase)
- ID2 (inhibitor of DNA binding 2)
- TPP1 (tripeptidyl peptidase 1)
- TUBB2B (tubulin beta 2B class IIb)
- TNFSF10 (TNF superfamily member 10)
- AMDHD2 (amidohydrolase domain containing 2)
- ABCF3 (ATP binding cassette subfamily F member 3)
- HSPA1A (heat shock protein family A (Hsp70) member 1A)
- GNA11 (G protein subunit alpha 11)
- GNS (glucosamine (N-acetyl)-6-sulfatase)
- STX1A (syntaxin 1A)
- POSTN (periostin)
- SPOCK1 (SPARC (osteonectin), cwcv and kazal like domains proteoglycan 1)
- ABCG1 (ATP binding cassette subfamily G member 1)
- LIMCH1 (LIM and calponin homology domains 1)
- CSRP1 (cysteine and glycine rich protein 1)
- CXCL13 (C-X-C motif chemokine ligand 13)

Down-regulated or lower (145):
TIMM13, PPIF, UBE2C, PGAM1, AKR1B10, SORBS2, ETFB, EIF1AY, LRIG1, HPGD, ALCAM, CCNA2, NETO2, MRPL15, HMGB3, NNT, F5, CAMK2N1, NSMAF, ENO1, ALDH3A1, APOA2, YWHAE, TP53, CRYZ,
HMGB2, KDM5D, AKR1C1, AKT1, FOSL1, PON2, TGFBI, COMT, PPIB, HMGA2, CDK1, ERBB3, SPARC, NFKBIA, HNRNPA3, SERPINA7, USP7, CHD1L, TGFBR2, PTMA, MUC16, ACSL4, AKR1C2, ZWINT, RANBP1,
RCN1, HLF, FGB, LAMC1, PCBD1, SERPINH1, PAICS, DLK1, GSTO1, PGM1, MAD2L1, CASP7, ANPEP, MAFF, TMPO, SPP1, MAPK13, MYC, TYMS, TSPAN6, GYPC, FN1, SDC2, SLC2A10, CKS2,
XBP1, CA12, SELENBP1, RNASE1, CCL20, ERBB2, RGCC, ACAT1, CYTIP, KRT13, ITGB5, TLE1, CCND1, AMBP, ZFP36L1, ANP32B, APOH, MBNL1, NR1H2, PCLAF, RPIA, GLDC, GINS2, FGFR3, ITIH2,
FGFR2, TF, SLC27A2, RPL31, STEAP1, SLC1A5, MAP4K4, APOB, FGA, BCHE, LSM7, NEK3, TYRP1, GOLT1B, ASGR2, CDH2, AHSG, SLC7A11, GLUD1, TLCD3A, ABCC6, HNRNPDL, CEBPA, FGG, CD44,
DDX3Y, HYAL1, POLE2, IGFBP4, AQP3, RELN, HP, TTR, SERPIND1, PCSK6, FABP5, DCTD, RBPMS, GBE1, RPL10, HOPX, SPINK5, HSPD1, CD99, PLK1
